Organism: Homo sapiens
Source: Harmonizome dataset CMAP Signatures of Differentially Expressed Genes for Small Molecules
Set type: small molecule perturbation
Association: gene-small molecule associations by differential expression of gene following small molecule perturbation
Measurement: gene expression by microarray

Increased expression (98):
- IGHM (immunoglobulin heavy constant mu)
- TRPC3 (transient receptor potential cation channel subfamily C member 3)
- APOD (apolipoprotein D)
- ARHGAP44 (Rho GTPase activating protein 44)
- DNAAF1 (dynein axonemal assembly factor 1)
- DCBLD2 (discoidin, CUB and LCCL domain containing 2)
- KIAA0087 (KIAA0087 lncRNA)
- PTPN13 (protein tyrosine phosphatase non-receptor type 13)
- RBFOX1 (RNA binding fox-1 homolog 1)
- LLPH (LLP homolog, long-term synaptic facilitation factor)
- NR2F2 (nuclear receptor subfamily 2 group F member 2)
- MED25 (mediator complex subunit 25)
- KLF5 (KLF transcription factor 5)
- RUNX1T1 (RUNX1 partner transcriptional co-repressor 1)
- SLC48A1 (solute carrier family 48 member 1)
- COL6A1 (collagen type VI alpha 1 chain)
- FAM30A (family with sequence similarity 30 member A)
- EPB41 (erythrocyte membrane protein band 4.1)
- SMARCA2 (SWI/SNF related BAF chromatin remodeling complex subunit ATPase 2)
- PTGER3 (prostaglandin E receptor 3)
- CFHR5 (complement factor H related 5)
- ABHD8 (abhydrolase domain containing 8)
- KALRN (kalirin RhoGEF kinase)
- TAPT1 (transmembrane anterior posterior transformation 1)
- SPATA2L (spermatogenesis associated 2 like)
- CRP (C-reactive protein)
- MYL4 (myosin light chain 4)
- RNF6 (ring finger protein 6)
- CLCA1 (chloride channel accessory 1)
- RGS14 (regulator of G protein signaling 14)
- MSR1 (macrophage scavenger receptor 1)
- P3H4 (prolyl 3-hydroxylase family member 4 (inactive))
- CD6 (CD6 molecule)
- CDH11 (cadherin 11)
- OR7C1 (olfactory receptor family 7 subfamily C member 1)
- APOA4 (apolipoprotein A4)
- PYGB (glycogen phosphorylase B)
- CEND1 (cell cycle exit and neuronal differentiation 1)
- ABAT (4-aminobutyrate aminotransferase)
- SPDEF (SAM pointed domain containing ETS transcription factor)
- CYP3A43 (cytochrome P450 family 3 subfamily A member 43)
- AP3B2 (adaptor related protein complex 3 subunit beta 2)
- MIR622 (microRNA 622)
- OR2B2 (olfactory receptor family 2 subfamily B member 2)
- TUBA4B (tubulin alpha 4b)
- NR0B1 (nuclear receptor subfamily 0 group B member 1)
- SPSB1 (splA/ryanodine receptor domain and SOCS box containing 1)
- TMEM140 (transmembrane protein 140)
- AQP1 (aquaporin 1 (Colton blood group))
- IL36RN (interleukin 36 receptor antagonist)
- KIR2DS4 (killer cell immunoglobulin like receptor, two Ig domains and short cytoplasmic tail 4 (gene/pseudogene))
- GRIA3 (glutamate ionotropic receptor AMPA type subunit 3)
- CD7 (CD7 molecule)
- SFTPC (surfactant protein C)
- RBBP4 (RB binding protein 4, chromatin remodeling factor)
- TSHR (thyroid stimulating hormone receptor)
- DCHS2 (dachsous cadherin-related 2)
- HOXD10 (homeobox D10)
- OR2H2 (olfactory receptor family 2 subfamily H member 2)
- FAM149B1 (family with sequence similarity 149 member B1)
- NELL2 (neural EGFL like 2)
- RSPH14 (radial spoke head 14 homolog)
- FBLN1 (fibulin 1)
- DCC (DCC netrin 1 receptor)
- BTG3 (BTG anti-proliferation factor 3)
- CCN6 (cellular communication network factor 6)
- HNMT (histamine N-methyltransferase)
- PIGO (phosphatidylinositol glycan anchor biosynthesis class O)
- MFAP3L (microfibril associated protein 3 like)
- TEX13A (testis expressed 13A)
- SLAMF8 (SLAM family member 8)
- RCVRN (recoverin)
- ESR1 (estrogen receptor 1)
- KCNC1 (potassium voltage-gated channel subfamily C member 1)
- SGCD (sarcoglycan delta)
- GPD1 (glycerol-3-phosphate dehydrogenase 1)
- CD24 (CD24 molecule)
- NRAP (nebulin related anchoring protein)
- CNTN1 (contactin 1)
- CACNG5 (calcium voltage-gated channel auxiliary subunit gamma 5)
- DCX (doublecortin)
- ATP1A2 (ATPase Na+/K+ transporting subunit alpha 2)
- WNT1 (Wnt family member 1)
- CYP7B1 (cytochrome P450 family 7 subfamily B member 1)
- DCTN1 (dynactin subunit 1)
- CFAP70 (cilia and flagella associated protein 70)
- ACO2 (aconitase 2)
- GPX7 (glutathione peroxidase 7)
- TCAF1 (TRPM8 channel associated factor 1)
- KCNA5 (potassium voltage-gated channel subfamily A member 5)
- TBX10 (T-box transcription factor 10)
- EYA3 (EYA transcriptional coactivator and phosphatase 3)
- PLEK2 (pleckstrin 2)
- NHERF2 (NHERF family PDZ scaffold protein 2)
- MAPK7 (mitogen-activated protein kinase 7)
- THBS1 (thrombospondin 1)
- FARP1 (FERM, ARH/RhoGEF and pleckstrin domain protein 1)
- MATCAP2 (microtubule associated tyrosine carboxypeptidase 2)

Decreased expression (100):
- ARMC7 (armadillo repeat containing 7)
- IP6K1 (inositol hexakisphosphate kinase 1)
- GABPA (GA binding protein transcription factor subunit alpha)
- TEDC2 (tubulin epsilon and delta complex 2)
- NPIPB3 (nuclear pore complex interacting protein family member B3)
- CPNE7 (copine 7)
- ZNF747 (zinc finger protein 747)
- SLC38A6 (solute carrier family 38 member 6)
- PPM1E (protein phosphatase, Mg2+/Mn2+ dependent 1E)
- FKBP14 (FKBP prolyl isomerase 14)
- RAB3D (RAB3D, member RAS oncogene family)
- DHRS7B (dehydrogenase/reductase 7B)
- GLTP (glycolipid transfer protein)
- INCENP (inner centromere protein)
- PLA2G15 (phospholipase A2 group XV)
- ANKS1A (ankyrin repeat and sterile alpha motif domain containing 1A)
- SCRN3 (secernin 3)
- SLC9A8 (solute carrier family 9 member A8)
- SLC15A3 (solute carrier family 15 member 3)
- WDR46 (WD repeat domain 46)
- TEX2 (testis expressed 2)
- MXD3 (MAX dimerization protein 3)
- GMEB1 (glucocorticoid modulatory element binding protein 1)
- NDUFAF7 (NADH:ubiquinone oxidoreductase complex assembly factor 7)
- SNIP1 (Smad nuclear interacting protein 1)
- ZNF273 (zinc finger protein 273)
- GABRA2 (gamma-aminobutyric acid type A receptor subunit alpha2)
- MTERF4 (mitochondrial transcription termination factor 4)
- KHDRBS3 (KH RNA binding domain containing, signal transduction associated 3)
- RUSC2 (RUN and SH3 domain containing 2)
- C8orf44 (chromosome 8 putative open reading frame 44)
- LSM14B (LSM family member 14B)
- KYAT1 (kynurenine aminotransferase 1)
- ZNF813 (zinc finger protein 813)
- SERINC5 (serine incorporator 5)
- GPATCH2L (G-patch domain containing 2 like)
- CBR1 (carbonyl reductase 1)
- ZNF668 (zinc finger protein 668)
- GPC3 (glypican 3)
- ALDOAP2 (ALDOA pseudogene 2)
- GPS2 (G protein pathway suppressor 2)
- FLRT2 (fibronectin leucine rich transmembrane protein 2)
- LRP5 (LDL receptor related protein 5)
- ZNF671 (zinc finger protein 671)
- GEMIN8 (gem nuclear organelle associated protein 8)
- KIAA0319L (KIAA0319 like)
- NOL10 (nucleolar protein 10)
- FCGRT (Fc gamma receptor and transporter)
- CHMP7 (charged multivesicular body protein 7)
- APH1B (aph-1B gamma-secretase subunit)
- YY2 (YY2 transcription factor)
- NFE2L3 (NFE2 like bZIP transcription factor 3)
- WDR76 (WD repeat domain 76)
- SAV1 (salvador family WW domain containing protein 1)
- NLK (nemo like kinase)
- ZNF16 (zinc finger protein 16)
- CCNJ (cyclin J)
- ZNF155 (zinc finger protein 155)
- STBD1 (starch binding domain 1)
- MUL1 (mitochondrial E3 ubiquitin protein ligase 1)
- BOLA1 (bolA family member 1)
- QTRT1 (queuine tRNA-ribosyltransferase catalytic subunit 1)
- PLA2G7 (phospholipase A2 group VII)
- RHOBTB2 (Rho related BTB domain containing 2)
- DEPDC5 (DEP domain containing 5, GATOR1 subcomplex subunit)
- H1-5 (H1.5 linker histone, cluster member)
- DCAF17 (DDB1 and CUL4 associated factor 17)
- FOXN2 (forkhead box N2)
- TRPV1 (transient receptor potential cation channel subfamily V member 1)
- ZNF354A (zinc finger protein 354A)
- FHL3 (four and a half LIM domains 3)
- LGR4 (leucine rich repeat containing G protein-coupled receptor 4)
- SPR (sepiapterin reductase)
- USP21 (ubiquitin specific peptidase 21)
- SLC39A4 (solute carrier family 39 member 4)
- RBM42 (RNA binding motif protein 42)
- THRAP3 (thyroid hormone receptor associated protein 3)
- ZNF189 (zinc finger protein 189)
- ACTR8 (actin related protein 8)
- SLC29A3 (solute carrier family 29 member 3)
- TMEM268 (transmembrane protein 268)
- PAK1 (p21 (RAC1) activated kinase 1)
- TBL1XR1 (TBL1X/Y related 1)
- FMOD (fibromodulin)
- PIP4K2C (phosphatidylinositol-5-phosphate 4-kinase type 2 gamma)
- PROSER1 (proline and serine rich 1)
- RCAN3 (regulator of calcineurin 3)
- SPACA9 (sperm acrosome associated 9)
- AGO3 (argonaute RISC catalytic component 3)
- DHRS11 (dehydrogenase/reductase 11)
- INPP5K (inositol polyphosphate-5-phosphatase K)
- PRR4 (proline rich 4)
- DOLK (dolichol kinase)
- NTSR1 (neurotensin receptor 1)
- RBM28 (RNA binding motif protein 28)
- ZNF10 (zinc finger protein 10)
- KMT5A (lysine methyltransferase 5A)
- ANKRD55 (ankyrin repeat domain 55)
- FHIP2B (FHF complex subunit HOOK interacting protein 2B)
- METRN (meteorin, glial cell differentiation regulator)

Gene set: phthalylsulfathiazole-3033
